Organism: Homo sapiens
Source: Enrichr library HDSigDB Human 2021
Set type: gene signatures collected for Huntington's disease research
Resource: https://www.hdinhd.org/

Genes (1253):
FCER1G, MSR1, SNX24, PLAGL1, LYRM2, NSUN5P2, CBR1, TRIM14, OLIG1, PDIA6, SPOUT1, RPN1, PLEKHO2, TMEM268, CGAS, DOCK1, SULT1A2, RRP12, TTF2, GSK3B, PDPK2P, HNRNPA3, NOPCHAP1, PDIA4, COX8A,
RNASEH2A, ZG16B, CMPK2, IPO8, MRTO4, INPPL1, EEPD1, MAP3K20, TRIP6, YIF1B, RTN4R, UQCR10, MFSD12, GTF2IRD2, PDGFRL, SLC18B1, SLC6A6, ABCC5, CTSA, HNMT, ALG14, ZNF787, SIGLEC6, SLC25A40, PES1,
IFITM3, UFC1, BCAP31, PIGP, LY86, NISCH, VAC14, LYPLA1, HDC, ASAH1, ANGEL1, IL1RN, MCM5, ABITRAM, CD3G, TTYH2, NCEH1, EXOSC5, IL6R, URM1, PTPA, PCYT2, KMO, SAMD4A, F13A1,
GPATCH4, FAM174A, STAB1, TMEM106A, TRGC1, OSBPL1A, NUPR1, DDX41, SLC49A4, COLEC12, NQO1, SLC7A7, CETN2, RNF125, PTPRC, PLBD2, AP5S1, CNPY3, ADORA2B, TREX2, CD151, LILRB2, LRFN4, GATB, PLP2,
FOS, LST1, HADHA, VPS26B, PLA2G15, EMC3, TIMM44, QTRT1, GLB1, TCF25, CTSH, CLEC2D, TMUB2, PSMB5, WAC, PIK3R6, IDH2, TCIRG1, MYDGF, GPR137B, FOLR2, YIF1A, IFT122, ZDHHC12, NUBP1,
LRMDA, CABLES1, TMEM255B, PDIA5, HCK, COPRS, TYSND1, GALK2, SLC15A3, DEPTOR, SLC35D2, SORBS3, LRPAP1, NME2P1, SRFBP1, SPPL2A, GSTM5, PYCARD, TNFSF13, PRXL2A, CPNE8, CCL3, NRP1, DPCD, BLNK,
GLUL, CLMN, GIMAP6, EPHX1, PTRH1, TNS3, SNX6, DHRS7B, BIRC2, CD33, NCF1, RPS21, CLEC4A, CXCL2, TBC1D5, TAPBP, PHYH, TRPV4, SLC47A1, SMPD1, KCNJ5, IGFBP4, GPR162, HEATR1, CYC1,
SGSH, TREM2, SH3TC1, NINJ2, GNA12, SEMA4A, ATP6V1F, ANKHD1-EIF4EBP3, ATP2A2, LMNA, ARMC10, STEAP3, MR1, POLR2L, SETD3, CAMK1, TSPAN4, ABR, HTR2B, ACOX1, BEST1, PRAM1, ESR1, CAPN3, IL4,
ST3GAL6, SDHAF4, MYO1E, CCNYL1, FAM86B2, IFI27, CTNNB1, ACP2, GTF2H3, ZNF668, TRAF3, MVB12B, DAB2, TRPV2, FICD, GPATCH2, HMOX1, ALG1, CD4, STIMATE, AHSA1, SLC37A2, MRPL35, VRK3, NINJ1,
RPN2, OAF, GASK1B, HPS1, SLC9A9, MAPK13, HSD17B14, GMIP, DTX3L, OSGIN1, GUCD1, OGFRL1, DHRS4L1, CAPN1, MYO7A, TUBB4B, CTSL, MGLL, GEMIN6, GSTO1, PIGQ, PHACTR1, SLC2A9, LANCL2, ELL2,
TRAPPC2L, MRPL15, SNAP23, TNFRSF14, DNPEP, GSDMD, IRAK1, SLC29A3, IRF7, COPE, LZIC, FOLR3, BORCS7, SGPL1, SNRNP25, CCS, PMF1, B4GALT7, FPR2, SAMHD1, GMPPA, EMILIN2, FERMT3, MCRIP2, NELFE,
MRAS, FCRL2, RNFT1, TPRA1, SUV39H1, EMP1, PMF1-BGLAP, SPIB, MAF, NCF4, ODC1, CYP27A1, EGR1, TMEM37, AMD1, PTRHD1, HEXB, CEP152, KCNK6, RMDN3, ECM1, SMAD6, ABCC3, SLC35F6, CACNA2D4,
ADI1, RAB3IL1, ENKD1, COG7, DPH2, ERCC1, PLIN2, GZMM, DDX19B, MMP14, DNAJC25, MICALL1, TOR3A, SMIM29, MMP9, CDKAL1, SEMA6B, GRB2, COMMD1, ST3GAL2, SIDT2, PILRB, SERPINB6, PTGES2, APOOL,
TMEM144, OASL, MDFIC, MAGED2, TICAM1, CLN6, SERPINH1, PRXL2C, DMXL2, PGAM1, NAAA, SLC26A11, SLC33A2, CMKLR1, MPDU1, SMARCB1, TAX1BP3, MFSD1, NPL, ALDH3B1, TMEM134, ABHD12, PRMT2, SIK1, LGALS2,
CD14, HMBS, FUOM, PIP, TGM2, BTK, LOXL3, ZNF280D, SLC23A2, NAGA, METRNL, PCK2, JMJD8, SLC35A2, IER5L, EDNRB, TBC1D2, SLC30A1, PARVG, KYNU, PNMA1, SLC46A1, COX15, ASCL2, RRP9,
PEPD, OPN3, TNS1, THOC6, POR, IPO4, BAG6, ARHGAP30, LIMK1, AGPAT3, STRN4, ARSA, ARFGEF2, ME2, VPS18, LPAR1, OAS2, NDUFA10, GAS2L3, TMED7, TFEB, TM2D3, RGS19, VAMP8, ALDH2,
CCL18, SIGLEC1, SLC7A8, BANF1, FKBP2, SKAP2, PDPK1, SLCO2B1, SLC2A6, SCO2, GPR84, CXCL12, CTNS, CXCL11, HOMER3, APOL6, SIGLEC24P, CCL3L1, ITPA, COL23A1, TNFRSF21, DNASE1L3, IDH1, DDRGK1, DCPS,
VIRMA, NOMO2, TAF13, ABCC1, SGMS1, CD163, OS9, IP6K2, ADPRH, ATG7, APOC1, CCDC32, FECH, DNAJC17, ATP6AP1, SHFL, AGRP, ATP6V0C, IFI27L2, AP1B1, CELF6, TMEM115, SLC38A7, UROD, NUDT16,
SH3GL1, ERGIC3, FAM86B1, BMP2K, SNTB1, PPP1CA, RABL2B, ATP8B4, UQCRC1, MAN1B1, CLEC4C, GRINA, CAD, GOSR2, CXCL3, SLAMF8, SNX11, ARHGAP27, ACOT11, MPHOSPH6, MOK, GTF2IRD2B, MAN2B2, PEMT, LILRA3,
MGAT1, SFXN4, ZKSCAN4, RB1, NOMO3, ABHD2, FCGRT, SPINK1, LHFPL2, PLOD1, ANAPC7, XAF1, BATF2, PGD, SLC39A11, SRPK2, DNAJA4, BCKDHA, NEK6, NUDT14, ARPC4, BCKDK, APH1B, HAMP, PIWIL2,
YIPF1, FAH, PIGT, NAGLU, CLEC3B, CD209, TNFAIP2, TLR4, PTTG1IP, FASN, GNA15, PSEN2, MRPL27, MAX, PSENEN, CCR1, TTYH3, ARMCX1, TFPT, EFTUD2, SLC25A14, MRPL20, HEBP1, RPS6KA4, ANXA2,
HAUS4, MRPS7, RNF19B, RXRA, NDUFS3, PRKCD, ZEB2, PLAU, SPIRE1, SLC67A1, OSTC, DAG1, PLAUR, CACNA2D3, SERPINF1, GPAA1, MON1B, IFIT1B, PVRIG, CHMP6, LILRA6, TARBP2, EPHB2, ATF5, NOMO1,
ZNF24, WASHC2C, LEP, CD9, NOL12, LILRA4, TRIOBP, TIFAB, IVD, ACOT2, SLC52A1, PRPF6, MEMO1, NLRX1, ABCA1, RIT1, MYO9B, ATRN, LGALS9, UHMK1, SQSTM1, GIT2, DHRSX, ARHGEF11, RSU1,
IL4I1, FAM174B, DUSP6, SMPDL3A, ZFAND2A, ARHGAP10, SLC2A8, PGRMC1, SLC43A3, RALB, POLR1C, RGS12, DUS3L, UBAC1, SERPINF2, SLC1A3, SLC8B1, TMEM176A, ISOC2, DYSF, PUS1, CD63, DUSP18, MGAT4A, COQ2,
CCDC9B, DUSP10, EIF2B1, SLC38A6, ADAM9, AGTRAP, CPQ, ORAI3, TUBA1A, CLPTM1, DHRS4L2, HINT3, NCF1C, TBC1D9B, SGK1, GPR137, SDSL, TSC22D3, ADORA3, RPS6KC1, GLE1, IGFLR1, SF3B1, ENTPD1, FBXO6,
COPG1, MCTP1, EIF2AK1, SDS, MOV10, DOK3, ANXA2P2, LAIR2, USP18, TMC8, ZKSCAN3, OVCA2, CD300LF, DNPH1, RBM3, MYG1, HSPH1, METTL1, BASP1, SLC27A3, GUF1, RARRES1, IQCK, SETDB2, CDC14C,
ADCK1, CTSZ, FXYD6, MLKL, POLD3, RNASEL, MRPL24, SPATS2L, CLEC7A, FEZ2, HESX1, CPLANE2, ANKHD1, ANXA5, ERLIN2, NLN, ETV5, RBP1, SPNS1, ALG11, HS3ST2, DPAGT1, CNIH1, LILRB1, STARD8,
SULT1A4, ADA, PIN1, USE1, POLA2, RASGRP2, SLC45A3, CAPNS1, SERPINB8, MARCHF1, ST3GAL1, MRPS18A, TMED7-TICAM2, RABL3, RIN2, BCL2L1, SIPA1L2, NHLRC2, NDUFA9, DHRS9, NLRC4, MPP1, DPEP2, LGALS3BP, EVI2B,
SLC25A19, TANGO2, DHX58, AGPAT2, PGAM4, DOCK7, SPRYD4, HPS3, MITF, ATP6V0B, NME2, FPR3, TOR2A, CAMP, PDCD1LG2, TIMP2, LXN, LAT2, CD93, GBGT1, SLC7A11, STAM2, WDR90, SFT2D3, CNRIP1,
CYB561D2, SEC22B, HM13, FHIT, NFATC2IP, RASSF4, TMEM219, MICOS13, MARCO, IFIT3, LGMN, CTSD, RASSF5, SLC43A2, SLC36A1, TSPO, ELP4, MMP25, IGSF6, SRM, EPAS1, IDH3G, RPF2, CHST14, GLIPR1,
SULT1A1, ECD, CCL3L3, PFKFB3, NXF1, DCLRE1C, ENDOG, RABGGTA, PBRM1, PPARG, RRP7A, TMED1, MRC1, ZFYVE16, GSTP1, HEXA, ACY1, RAB5C, CLEC11A, TM9SF1, MYO5A, ARHGAP22, QKI, LYL1, WBP1L,
TRGC2, KIAA0930, MED8, M6PR, MGST2, PCCB, HSD17B10, RCN1, FBXO28, B3GNT8, CHCHD6, OAS1, ACO2, GAA, TIPE2, NCF1B, CD248, SCIMP, RENBP, PLXNC1, NUMA1, PMM2, TCN2, TIGAR, ATP6V0D1,
PLEKHB2, KCNMA1, HECTD3, LTBR, RNH1, ZNF362, NSUN5, SOS2, AQP9, DNAJB12, FCRL1, TIGD5, UCP2, PLA2G7, FLCN, AK2, KIAA1143, SLC38A10, PHKB, POP4, PRKCSH, CD300C, NDUFA8, NRROS, BCL2L2,
ATP6V1D, AKR1A1, TAGLN, MMP19, ING3, ITSN1, RBP7, KCTD12, NFKBIE, SULT1A3, LACTB, MCOLN1, GTF3C6, FLII, DPP7, CAMK1D, KCNK13, HDGF, ITGB5, DDI2, IRF2BP2, KCNG1, DNAJC3, FARP1, WDR81,
ITFG1, FZD2, CSTF3, NSDHL, TPD52L2, PAPSS2, SUSD1, PLPP3, PDGFB, SLC39A3, TEDC1, FFAR2, CYGB, PKD2L1, RAD51AP1, HERC3, CANX, SCNM1, PPDPF, LACC1, SPTLC1, NAGPA, PMFBP1, GPR141, CTSK,
NADK, NREP, MS4A6A, TSPAN32, USF2, SETD4, CCT6A, TYROBP, LSP1, AMDHD2, NANS, ALG8, SLC25A24, OLFML2B, DHX35, CALML4, ZDHHC24, MIPEP, HAVCR2, COPS7A, ACP5, GPI, MRPL54, SHTN1, ARPIN,
MANBA, SPATA20, KIF22, NR1H3, ATOX1, LGALS3, MX1, SEC22C, PGLS, DERA, CCL2, KAT2A, AFG1L, GET4, FES, CUEDC1, CD302, DERL2, GALE, DSC2, RBM28, RNPEP, CIPC, CPEB4, ELP6,
ADK, CRELD2, UBA7, WDR12, ENG, NOG, JADE2, AP2M1, ARRB1, GM2A, DDX47, BAIAP2, DESI1, ABHD11, IFI27L1, MAPKAP1, TRIP4, TEX264, FUCA2, ELOVL1, LILRB5, GSTM1, ATL3, CERT1, TRIM47,
RPUSD1, SPCS3, TMEM138, ZNF185, UBFD1, BLCAP, TTC27, RESF1, ABHD16A, TBL2, SDHB, PARVB, NUDT3, H2AC19, MRPL23, CNTNAP2, AGAP3, EBNA1BP2, FUT4, ARHGAP4, IFI35, TMEM192, CDC14B, SPAG7, RGS10,
PLOD3, RTP4, APEX2, GSDME, NPEPL1, MS4A6E, CXCL1, TOMM40, RASGRP3, PLPP5, NAMPT, GSR, TYMP, TIA1, HEATR3, NUDT16L2P, SHKBP1, NRAS, AXL, MKKS, ZBTB3, TLR8, PARP10, BRI3, HP1BP3,
BOP1, SRPX, AFG3L2, GMPPB, CHPT1, SLC49A3, IL10, BRMS1, CYFIP1, ADAP2, GNL3L, CARD9, KHSRP, THBD, DPP3, LRRC25, COLGALT1, SNX5, LILRA1, SLC47A2, GPX1, IFITM2, MRTFA, DNASE2, GRN,
ALG1L2, MYD88, NAT8B, SLC12A9, ISG15, GLA, SNU13, FAAP100, FBN2, IFIT1, FMNL2, NACC2, PNMA3, UBXN6, B4GAT1, FAM20C, BSCL2, COMT, ATP5MC1, FRMD4A, TMEM205, CSNK1A1, TCTN3, GOLIM4, INF2,
GLMP, SNX8, C1QC, ALG3, RNF130, SLX1B, PDK4, ACVRL1, ALDH16A1, EEF2KMT, CD84, PAK1IP1, NEU1, PCBD1, EMP3, GBE1, LILRA2, LAIR1, SELENOS, CSF3R, LAD1, GPR34, HK3, SELENOP, RP2,
P2RX4, CLTA, ACOT1, NACA, MRPL28, PEX10, FAM174C, HGH1, NAPA, ACOT9, SPCS2, CLN3, SCARB1, SLC48A1, CRYBB1, IFRD2, PIGW, CBS, CAMKK2, ASCC2, CYB5D1, ZP3, DHRS4, SLC52A2, ASPSCR1,
ATP6V1H, BLOC1S6, TMLHE, NAGK, PLCB2, NAT8, MERTK, TAPBPL, UBTF, NCSTN, NUP85, ALDOA, ALKBH8, LGALS9B, ZNF438, PLXND1, C5AR1, H2AC20, GPBAR1, G6PC3, SYK, CLDN23, P2RY6, TXNRD2, AGMAT,
FLVCR2, DPP9, ACTB, ARSB, ICAM1, ANKRD33, KMT5B, HS3ST1, MAN2B1, TRMT2B, TPCN2, UNC13D, NME1-NME2, FEM1B, NDUFS7, PLEK, SCAMP2, CHST13, FXYD6P3, SIGLECL1, UQCC2, PMP22, TMED4, RAB32, CLIP4,
SLC35B1, CD300A, LGALS1, SLC5A6, GAS7, ARMC6, TM6SF1, SON, CFAP46, DEFA5, RNF135, MACROH2A2, LGALS9C, WDR13, RNASE6, SLX1A, APOBR, ARFGAP2, LRRC41, ST3GAL5, IPO13, CINP, TCF4, MACROH2A1, KNOP1,
PAX8, MX2, CHMP2A, SLC38A12, PI4K2A, TPCN1, TOR4A, RABL2A, SHB, SLC22A16, NMRAL1, PPP1R15A, ENC1, SLC11A2, PDPN, KDELR2, CSTB, EIF4E2, COA7, DNAJC5, RBM4B, AGPS, CIMAP1B, RRBP1, CALR,
ALYREF, TUBA1C, HVCN1, CORO1A, RAB4B, TM4SF19, CAVIN3, TMEM163, CTSV, ALK, ADAP1, CCNYL3, CYRIA, RTL6, CCNYL2, DUSP1, ENTPD6, ZCWPW1, PNKD, TRMT1, PLD3, CNOT9, MAPKAPK3, RRP7BP, COA4,
POGLUT3, LETM1, CRTAP, SLC3A2, PIR, SCCPDH, CEBPD, PTAFR, FGD2, CYBA, DNM1L, MRPL37, PSMA1, WASHC2A, USP41P, CFP, PECAM1, DOK2, NRP2, DAPK1, CAPG, DNAJC25-GNG10, TUBB6, TIMM17B, EIF2B3,
H2AC18, MOB3A, LSM12

Set: Genes Down-Regulated In Genes Changed In HDACi 106 Treated Vs Untreated Friedreich Ataxia Patient Blood Cells GSE30933
Study: GSE30933
